# CTXN1

Organism: Homo sapiens
Source: CM4AI KOLF21J CRISPRi Gene Perturbation Atlas, Harmonizome

Up-regulated genes (170):
ABCB11 ABRA ADAT3 ADGB AGTR1 ALDH1A2 ALPK2 AQP7B AQP9 ARHGAP20 ARHGAP36 ARMC5 AVPR2 AWAT2 C16orf78 C1orf232 C7orf57 CABP7 CCR6 CD8A CDK2AP1 CEACAM21 CERKL CHLSN CLEC1A
CLEC5A CNTN6 CRYGA CRYGC CXCR6 CYP2A6 CYP2D6 DHX32 DMRT1 DMRT2 DMRTC1 DNAH8 DNAJC25 DNASE2B EBI3 EDN3 EGR3 FAM76A FAM9B FBXL14 FBXO39 FGF10 FGFBP1 FOXS1 FUT5
GAB1 GARIN5B GATA6 GJD2 GLTPD2 GNG5B GPR52 GPR84 HEATR9 HLA-DQA2 HMGB4 IFITM10 IL23R IL26 INPP1 IQCF3 IRF8 ISLR ITGB6 KCNT1 KDR KIRREL3 KISS1 KLK15 KLK6
KNG1 LAPTM5 LECT2 LGI1 LMNTD1 LRRC71 LY6G6D MAP3K12 MDFIC2 MEIG1 MYBL1 MYOM2 NAPSA NPIPA7 OR2A1 OR3A3 OR52E8 OR5B3 OR5K1 OR7C1 PAEP PEX11A PEX11B PGM5 POU2F3
POU4F3 PPP1R3G PPY PRODH2 PROZ PTGER4 PTPN22 RAB5C RAMP1 RELT RESP18 RNF217 RNPC3 RP1 RRP1B RSAD2 RTL8B RXFP2 S100B SAA1 SAA4 SATB1 SCNN1B SEPTIN14 SERTM2
SGCG SH3BP2 SI SIGLEC5 SKOR2 SLC22A24 SLC34A1 SLC35G5 SLC38A8 SLC40A1 SLC45A2 SNX30 SPACA7 SPAG6 SPDYE11 SSMEM1 SSTR1 TAF5L TBC1D3L TBX1 TBXT TCEANC THEMIS TKTL1 TMEM176A
TMIGD3 TMPRSS6 TOP1MT TRAPPC13 TRIM31 TSPAN32 TTC6 TUBB6 UBFD1 VAX2 WNT9B ZAR1 ZBTB37 ZIM2 ZNF132 ZNF396 ZNF492 ZNF593OS ZNF696 ZNF705D
